Organism: Homo sapiens
Source: Harmonizome dataset LINCS L1000 CMAP Chemical Perturbation Consensus Signatures
Set type: small molecule perturbation
Association: gene-small molecule associations by differential expression of gene following small molecule perturbation
Measurement: gene expression by L1000 assay

Increased expression (176):
KYNU, SAT1, NAMPT, BTRC, LRIG1, ALOX5, FDFT1, DDX10, IQCK, SLC25A37, CTSH, NFKBIE, RIPK2, OPN3, CD55, MCM9, RBM47, HMGCS1, DUSP4, ACVR2B-AS1, HERPUD1, PLAUR, EPOR, METTL9, HLA-DMA,
DDIT4, CCNG2, TGFA, VPS11, TAOK3, MAFB, UPP1, UGDH, GLB1L2, BACH1, GLRX, RFPL3, DNAI4, FOXO3, NR4A3, CFAP74, SMOX, DNAI7, MYOM2, AGO2, CDS1, ZNF75D, RGS2, PTGS2, ACSL3,
THBD, PDE4B, ITCH, LEF1, PICALM, VEGFA, TSPYL1, ELOVL1, LAMA1, BIRC3, DHRS2, NT5C2, OSGIN2, IRS2, FOSL2, PPP1R15A, OAT, PRNP, CD86, LONRF3, CLEC4A, THAP10, SOAT1, ZBTB43, ARHGEF2,
TLR1, DHX40, BHLHE40, MFSD1, TACSTD2, PNRC1, TMF1, SDF2L1, RELB, INSL4, IL1B, GNA13, RIT1, TRIM8, ZSCAN32, PFKFB2, CCNO, PI4K2A, YIPF6, TESMIN, SLC16A6, SLBP, CD1C, IDI1, TNFAIP3,
TSC22D3, SLC35E3, DIO2, HSPA6, SOBP, SCAND2P, OGFRL1, TMEM33, STRN, AP3S2, CFAP45, PELI2, BAMBI, MAP3K8, PDK3, OSTM1, SIAH2, CSN1S1, AFF4, MANF, MS4A5, SCUBE2, FOSL1, DYRK3, GOLGA6A,
RALGAPB, GLA, ELF5, ETNK1, CREB5, AKR1B10, TXNRD1, BCL10, GK3, ZNF506, REL, CLEC7A, MLF1, AMFR, NFIL3, MARCHF5, LDOC1, JAK2, ZSCAN18, SLC35A2, ZNF593, NPL, HIF1A, GALK2, PYROXD1,
NOP10, CLDN4, DUSP10, CREM, DUSP5, ZDHHC11, HLA-DMB, KLHL21, SIRAL2, KLRB1, SLC25A40, PTER, CAPN9, PNP, PHLDA1, XBP1, KHNYN, HEY2, CASP4, S100P, ALOX15B, MAFF, PPP1R9A, TTC12, MCF2L,
PLA2G4A

Decreased expression (279):
CDO1 SLC38A4 NHLH2 SLC10A1 F12 COL5A1 KNG1 HPR MBL2 CFHR5 C9 C8B F9 UBTF HAO1 CPN2 ABCB11 APCS AFM C8A SUPT16H SULT2A1 UPB1 LTA PLG
PTMS CYP3A4 THY1 MOB1A ITSN1 EXTL3 COL3A1 ABCA6 PAK2 BAAT LPAL2 ONECUT2 FLRT2 AGXT FOXH1 DCC NHERF2 CFHR4 CCL16 UGT2B4 APOC3 SPTAN1 ADRA1D CFHR2 CLSPN
EMILIN1 CFTR MASP2 CDCA3 FCN2 ADH1B STK10 EPO SERPINC1 EIF4G2 DPYSL3 SMYD3 ARHGAP11A NR1I3 PAFAH1B1 CMKLR2 OTC ETNK2 LECT2 ARHGAP28 ALAS1 APOF CAD TTPA MLLT1
HOXA4 TTR TAF7L FAT4 HPX TNFRSF8 C8G NR1I2 TMEM214 CYP3A7 VPS52 CETN3 KIF11 CPB2 LMNB1 C6 HOXA6 RDH16 SPP2 PPIP5K2 SNX7 SERPINA4 NRG1 HSD17B6 ACTN3
PKMYT1 ADH1A H2BC5 GTSE1 HLTF ATP10B LUM SART3 AVPR1A COL1A1 USF2 ANGPTL3 KRTAP9-9 TERF1 SERPING1 ARSL REEP1 ZYX CENPE MRPL2 VAX2 H2BC9 PARP1 GSK3A HROB
EPHB1 SZRD1 TROAP PSRC1 CEACAM21 PACS1 C2 ITIH1 GCNT4 CYP2C8 ACAP1 MAP4K1 SLCO1B1 ELAC2 SLC25A21 FABP1 ARHGEF1 AICDA DHFR ZEB1 CNN2 OR1G1 NUP62 INSM1 SMARCB1
LY6G6D PROC HOXB8 F13B NUP160 SLC22A3 PRRC2A FASTKD1 TFAP2A CARM1 PRPF6 USP49 GALNT10 PPP6R2 PCDHGC3 EBI3 SBNO2 NEUROD1 KDM1A LATS1 ANKRD53 RBM42 ABCG5 RHOBTB3 COX10
FEZF2 PIP4K2B SNX17 CCHCR1 HIGD2A CYP2C9 STMN2 MUC7 DAGLA USP48 VTN MAT1A KIFC1 CHRNA4 GYS2 NRBP1 GFOD1 RGS14 GPR153 PCIF1 SLC27A5 AURKB CCNF GCKR PMS2P4
SLC25A10 PON1 DHODH PNPLA6 CYP3A43 RARA H2BC14 MRPS27 ADAM23 PCDHGA3 TRPC3 DDX41 MYBL2 ASCL2 INSL3 GBP1 OXT ADH1C SMPD1 COL4A1 CDC25B PCOLCE ABCB4 ZNF682 RASSF8
SERPIND1 CCNB1 DKK2 G6PC1 FBXW2 PRRC2B CYP4A11 PPM1G ATAD5 MRC2 NEUROG1 MLXIPL ERAL1 GGCX TDO2 CSDE1 HNRNPH3 VAC14 CDH8 ROCK2 CBX1 ATP1A1 SUPT6H TASOR GRK6
HOXA7 XPO1 POU1F1 CYP2D7 OTUD7B FOXD2 HSD11B1 ESPL1 BGN DNM1 ALPP ITIH3 TARDBP MTTP HMGCS2 EXTL1 AGBL5 SUCLG1 DMXL1 GAS2 ARHGDIA TRAF5 PDLIM7 CD248 DUSP21
RS1 BUB1 SAGE1 PRAMEF12

Gene list: BRD-K41649962
